# CPC013 MCF7 24H-BRD-U68942961-10.0

Organism: Homo sapiens
Source: Enrichr library LINCS L1000 Chem Pert
Set type: genes differentially expressed after treatment with a drug or compound
Resource: https://clue.io/

Up-regulated or higher (72):
- ABCE1 (ATP binding cassette subfamily E member 1)
- ADCYAP1 (adenylate cyclase activating polypeptide 1)
- ADH5 (alcohol dehydrogenase 5 (class III), chi polypeptide)
- ADRA1A (adrenoceptor alpha 1A)
- AKIRIN2-AS1
- AKR1A1 (aldo-keto reductase family 1 member A1)
- AMACR (alpha-methylacyl-CoA racemase)
- AMDHD2 (amidohydrolase domain containing 2)
- ANKRA2 (ankyrin repeat family A member 2)
- ANKRD12 (ankyrin repeat domain 12)
- APEX1 (apurinic/apyrimidinic endodeoxyribonuclease 1)
- APOE (apolipoprotein E)
- ARID5B (AT-rich interaction domain 5B)
- ATP6V1F (ATPase H+ transporting V1 subunit F)
- BAX (BCL2 associated X, apoptosis regulator)
- BHLHE40 (basic helix-loop-helix family member e40)
- BLCAP (BLCAP apoptosis inducing factor)
- BNC2 (basonuclin zinc finger protein 2)
- C2orf72 (chromosome 2 open reading frame 72)
- CACTIN (cactin, spliceosome C complex subunit)
- CASQ1 (calsequestrin 1)
- CCR9 (C-C motif chemokine receptor 9)
- CD40 (CD40 molecule)
- CD47 (CD47 molecule)
- CD81 (CD81 molecule)
- CEP68 (centrosomal protein 68)
- CFH (complement factor H)
- CLN3 (CLN3 lysosomal/endosomal transmembrane protein, battenin)
- CLU (clusterin)
- CREB1 (cAMP responsive element binding protein 1)
- CST6 (cystatin E/M)
- CYP2C9 (cytochrome P450 family 2 subfamily C member 9)
- DPM2 (dolichyl-phosphate mannosyltransferase subunit 2, regulatory)
- DTL (denticleless E3 ubiquitin protein ligase adapter)
- DUSP22 (dual specificity phosphatase 22)
- EDAR (ectodysplasin A receptor)
- ENSA (endosulfine alpha)
- EPHA3 (EPH receptor A3)
- ERLIN1 (ER lipid raft associated 1)
- ETV2 (ETS variant transcription factor 2)
- FAIM (Fas apoptotic inhibitory molecule)
- FDFT1 (farnesyl-diphosphate farnesyltransferase 1)
- FOXC2 (forkhead box C2)
- G6PC2 (glucose-6-phosphatase catalytic subunit 2)
- GATD3 (glutamine amidotransferase class 1 domain containing 3)
- GREM2 (gremlin 2, DAN family BMP antagonist)
- GTF2H2B (general transcription factor IIH subunit 2B (pseudogene))
- GYS1 (glycogen synthase 1)
- HEG1 (heart development protein with EGF like domains 1)
- IGFBP6 (insulin like growth factor binding protein 6)
- IQGAP1 (IQ motif containing GTPase activating protein 1)
- JPT2 (Jupiter microtubule associated homolog 2)
- KRT5 (keratin 5)
- LOC440434
- MIA2 (MIA SH3 domain ER export factor 2)
- MISP (mitotic spindle positioning)
- NAV2 (neuron navigator 2)
- NR0B1 (nuclear receptor subfamily 0 group B member 1)
- NR0B2 (nuclear receptor subfamily 0 group B member 2)
- PDLIM2 (PDZ and LIM domain 2)
- PROS1 (protein S)
- PTK2B (protein tyrosine kinase 2 beta)
- PWP1 (PWP1 homolog, endonuclein)
- RAC2 (Rac family small GTPase 2)
- SMC1A (structural maintenance of chromosomes 1A)
- SORBS3 (sorbin and SH3 domain containing 3)
- SPAG7 (sperm associated antigen 7)
- STK10 (serine/threonine kinase 10)
- SYNGR3 (synaptogyrin 3)
- TRIM13 (tripartite motif containing 13)
- UBQLN2 (ubiquilin 2)
- USP14 (ubiquitin specific peptidase 14)

Down-regulated or lower (117):
- ABHD2 (abhydrolase domain containing 2, acylglycerol lipase)
- ACTB (actin beta)
- ADAM22 (ADAM metallopeptidase domain 22)
- ADAM3A (ADAM metallopeptidase domain 3A (pseudogene))
- ADAM5 (ADAM metallopeptidase domain 5 (pseudogene))
- ADCY1 (adenylate cyclase 1)
- ADSS2 (adenylosuccinate synthase 2)
- AGFG1 (ArfGAP with FG repeats 1)
- AKAP17A (A-kinase anchoring protein 17A)
- ALAD (aminolevulinate dehydratase)
- AMD1 (adenosylmethionine decarboxylase 1)
- AMH (anti-Mullerian hormone)
- ANKHD1 (ankyrin repeat and KH domain containing 1)
- ANKLE2 (ankyrin repeat and LEM domain containing 2)
- ANKRD36BP2 (ankyrin repeat domain 36B pseudogene 2)
- ANXA3 (annexin A3)
- APOBEC1 (apolipoprotein B mRNA editing enzyme catalytic subunit 1)
- ARL1 (ARF like GTPase 1)
- ASB8 (ankyrin repeat and SOCS box containing 8)
- ASTN1 (astrotactin 1)
- ATN1 (atrophin 1)
- ATP2A3 (ATPase sarcoplasmic/endoplasmic reticulum Ca2+ transporting 3)
- ATP7A (ATPase copper transporting alpha)
- ATP9A (ATPase phospholipid transporting 9A)
- B3GAT3 (beta-1,3-glucuronyltransferase 3)
- BCL6 (BCL6 transcription repressor)
- BNIP3 (BCL2 interacting protein 3)
- BTN3A1 (butyrophilin subfamily 3 member A1)
- C2CD2 (C2 calcium dependent domain containing 2)
- CASK (calcium/calmodulin dependent serine protein kinase)
- CBLB (Cbl proto-oncogene B)
- CCT3 (chaperonin containing TCP1 subunit 3)
- CD7 (CD7 molecule)
- CD86 (CD86 molecule)
- CDC16 (cell division cycle 16)
- CDH18 (cadherin 18)
- CENPA (centromere protein A)
- CES3 (carboxylesterase 3)
- CFLAR (CASP8 and FADD like apoptosis regulator)
- CISD1 (CDGSH iron sulfur domain 1)
- CLEC5A (C-type lectin domain containing 5A)
- CLPP (caseinolytic mitochondrial matrix peptidase proteolytic subunit)
- CLSTN1 (calsyntenin 1)
- CLUL1 (clusterin like 1)
- CNOT4 (CCR4-NOT transcription complex subunit 4)
- CPA2 (carboxypeptidase A2)
- CXCL2 (C-X-C motif chemokine ligand 2)
- DAXX (death domain associated protein)
- DCAKD (dephospho-CoA kinase domain containing)
- DDX19A (DEAD-box helicase 19A)
- DEGS1 (delta 4-desaturase, sphingolipid 1)
- DFFB (DNA fragmentation factor subunit beta)
- DICER1 (dicer 1, ribonuclease III)
- DIO2 (iodothyronine deiodinase 2)
- DLX4 (distal-less homeobox 4)
- DTX3 (deltex E3 ubiquitin ligase 3)
- DUSP3 (dual specificity phosphatase 3)
- DUSP4 (dual specificity phosphatase 4)
- DYNLL1 (dynein light chain LC8-type 1)
- EFCAB14 (EF-hand calcium binding domain 14)
- ELF5 (E74 like ETS transcription factor 5)
- ETAA1 (ETAA1 activator of ATR kinase)
- FBN2 (fibrillin 2)
- FBXL18 (F-box and leucine rich repeat protein 18)
- FBXL2 (F-box and leucine rich repeat protein 2)
- FBXO2 (F-box protein 2)
- FCAR (Fc alpha receptor)
- FGF18 (fibroblast growth factor 18)
- FKBP15 (FKBP prolyl isomerase family member 15)
- FLJ11292
- FOLH1 (folate hydrolase 1)
- GABPB1 (GA binding protein transcription factor subunit beta 1)
- GAD1 (glutamate decarboxylase 1)
- GAS7 (growth arrest specific 7)
- GFI1B (growth factor independent 1B transcriptional repressor)
- GFRA3 (GDNF family receptor alpha 3)
- GNAS (GNAS complex locus)
- GNPDA1 (glucosamine-6-phosphate deaminase 1)
- GPRC5B (G protein-coupled receptor class C group 5 member B)
- GPX7 (glutathione peroxidase 7)
- GUCY1A2 (guanylate cyclase 1 soluble subunit alpha 2)
- HPGDS (hematopoietic prostaglandin D synthase)
- HYOU1 (hypoxia up-regulated 1)
- INPP1 (inositol polyphosphate-1-phosphatase)
- JMJD7 (jumonji domain containing 7)
- LAGE3 (L antigen family member 3)
- LSR (lipolysis stimulated lipoprotein receptor)
- MIIP (migration and invasion inhibitory protein)
- MTCL1 (microtubule crosslinking factor 1)
- MYL9 (myosin light chain 9)
- NOP14-AS1 (NOP14 antisense RNA 1)
- NPEPL1 (aminopeptidase like 1)
- NTRK2 (neurotrophic receptor tyrosine kinase 2)
- OXA1L (OXA1L mitochondrial inner membrane insertase)
- OXCT1 (3-oxoacid CoA-transferase 1)
- PAFAH1B3 (platelet activating factor acetylhydrolase 1b catalytic subunit 3)
- PHGDH (phosphoglycerate dehydrogenase)
- PIN1 (peptidylprolyl cis/trans isomerase, NIMA-interacting 1)
- POP4 (POP4 ribonuclease P/MRP subunit)
- PRB1 (proline rich protein BstNI subfamily 1)
- PRKACA (protein kinase cAMP-activated catalytic subunit alpha)
- QTMAN (queuosine-tRNA mannosyltransferase)
- RAB27A (RAB27A, member RAS oncogene family)
- RAI14 (retinoic acid induced 14)
- REEP4 (receptor accessory protein 4)
- RETREG1 (reticulophagy regulator 1)
- RETREG2 (reticulophagy regulator family member 2)
- SACK1E (scaffolding CK1 anchoring protein E)
- SATB1 (SATB homeobox 1)
- ST3GAL5 (ST3 beta-galactoside alpha-2,3-sialyltransferase 5)
- STAT5B (signal transducer and activator of transcription 5B)
- TGFBR2 (transforming growth factor beta receptor 2)
- TOR1A (torsin family 1 member A)
- TXNL4B (thioredoxin like 4B)
- ZNF821 (zinc finger protein 821)
- ZNF83 (zinc finger protein 83)
- ZNF862 (zinc finger protein 862)
